# Increased/decreased drug resistance in NALM-6, BIBR 1532 (BIBR1532) 20 µM

Organism: Homo sapiens
Source: BioGRID ORCS
Library: Extended Knockout Library (EKO) (CRISPRn, knockout, Cas9)
Format: Pool, positive and negative selection
Genes scored: 18989
Analysis: RANKS
Hit criterion: Score.3 (FDR) < 0.07
Study: Benslimane Y (2021), PMID 33660365

Hit genes with a negative RANK score show increased sensitivity to BIBR1532 upon KO (synthetic lethal)|Hit genes with a positive RANK score show increased resistance to BIBR1532 upon KO (synthetic rescue)

Hits (109):
- HAPSTR1 (HUWE1 associated protein modifying stress responses): RANKS score -4.05
- SLC29A1 (solute carrier family 29 member 1 (Augustine blood group)): RANKS score -3.36
- UCK2 (uridine-cytidine kinase 2): RANKS score -3.14
- PDSS1 (decaprenyl diphosphate synthase subunit 1): RANKS score -3.04
- UCHL5 (ubiquitin C-terminal hydrolase L5): RANKS score -2.95
- DHODH (dihydroorotate dehydrogenase (quinone)): RANKS score -2.88
- TFPT (TCF3 fusion partner): RANKS score -2.82
- INO80E (INO80 complex subunit E): RANKS score -2.68
- PDSS2 (decaprenyl diphosphate synthase subunit 2): RANKS score -2.65
- NFRKB (nuclear factor related to kappaB binding protein): RANKS score -2.64
- HELZ (helicase with zinc finger): RANKS score -2.6
- FASTKD4 (FASTK mitochondrial RNA regulator 4): RANKS score -2.55
- NCKAP1L (NCK associated protein 1 like): RANKS score 2.13
- DPH5 (diphthamide biosynthesis 5): RANKS score 2.13
- PWWP2A (PWWP domain containing 2A): RANKS score 2.13
- GPATCH8 (G-patch domain containing 8): RANKS score 2.15
- DENR (density regulated re-initiation and release factor): RANKS score 2.16
- CLPS (colipase): RANKS score 2.18
- NFATC3 (nuclear factor of activated T cells 3): RANKS score 2.19
- RBM38 (RNA binding motif protein 38): RANKS score 2.21
- MTRF1 (mitochondrial translation release factor 1): RANKS score 2.22
- SMARCB1 (SWI/SNF related BAF chromatin remodeling complex subunit B1): RANKS score 2.22
- TIMMDC1 (translocase of inner mitochondrial membrane domain containing 1): RANKS score 2.23
- ADK (adenosine kinase): RANKS score 2.24
- ITPK1 (inositol-tetrakisphosphate 1-kinase): RANKS score 2.26
- MTG1 (mitochondrial ribosome associated GTPase 1): RANKS score 2.26
- EXOC2 (exocyst complex component 2): RANKS score 2.26
- COA1 (cytochrome c oxidase assembly factor 1): RANKS score 2.27
- RHOH (ras homolog family member H): RANKS score 2.27
- PHF8 (PHD finger protein 8): RANKS score 2.28
- NDUFAF8 (NADH:ubiquinone oxidoreductase complex assembly factor 8): RANKS score 2.29
- NUDCD1 (NudC domain containing 1): RANKS score 2.29
- CNOT9 (CCR4-NOT transcription complex subunit 9): RANKS score 2.32
- DDX3X (DEAD-box helicase 3 X-linked): RANKS score 2.33
- SLC20A1 (solute carrier family 20 member 1): RANKS score 2.34
- CS (citrate synthase): RANKS score 2.34
- SFXN1 (sideroflexin 1): RANKS score 2.35
- NAGPA (N-acetylglucosamine-1-phosphodiester alpha-N-acetylglucosaminidase): RANKS score 2.35
- REXO2 (RNA exonuclease 2): RANKS score 2.35
- RPUSD3 (RNA pseudouridine synthase D3): RANKS score 2.38
- CCDC90B (coiled-coil domain containing 90B): RANKS score 2.38
- POLE4 (DNA polymerase epsilon 4, accessory subunit): RANKS score 2.41
- PQBP1 (polyglutamine binding protein 1): RANKS score 2.41
- NPIPA5 (nuclear pore complex interacting protein family member A5): RANKS score 2.42
- POLE3 (DNA polymerase epsilon 3, accessory subunit): RANKS score 2.42
- NOA1 (nitric oxide associated 1): RANKS score 2.43
- STARD7 (StAR related lipid transfer domain containing 7): RANKS score 2.45
- PIK3CD (phosphatidylinositol-4,5-bisphosphate 3-kinase catalytic subunit delta): RANKS score 2.45
- ANP32A (acidic nuclear phosphoprotein 32 family member A): RANKS score 2.46
- ACO2 (aconitase 2): RANKS score 2.46
- METAP1 (methionyl aminopeptidase 1): RANKS score 2.48
- DDX28 (DEAD-box helicase 28): RANKS score 2.49
- TNPO1 (transportin 1): RANKS score 2.52
- PGP (phosphoglycolate phosphatase): RANKS score 2.55
- PPIP5K2 (diphosphoinositol pentakisphosphate kinase 2): RANKS score 2.58
- HELLS (helicase, lymphoid specific): RANKS score 2.58
- ABHD11 (abhydrolase domain containing 11): RANKS score 2.59
- LIAS (lipoic acid synthetase): RANKS score 2.62
- VDAC1 (voltage dependent anion channel 1): RANKS score 2.63
- EIF4A1 (eukaryotic translation initiation factor 4A1): RANKS score 2.64
- MRPL1 (mitochondrial ribosomal protein L1): RANKS score 2.65
- NDUFA6 (NADH:ubiquinone oxidoreductase subunit A6): RANKS score 2.65
- SMARCC1 (SWI/SNF related BAF chromatin remodeling complex subunit C1): RANKS score 2.66
- DPH1 (diphthamide biosynthesis 1): RANKS score 2.67
- NOL11 (nucleolar protein 11): RANKS score 2.68
- MTHFD1L (methylenetetrahydrofolate dehydrogenase (NADP+ dependent) 1 like): RANKS score 2.7
- MTHFD2 (methylenetetrahydrofolate dehydrogenase (NADP+ dependent) 2, methenyltetrahydrofolate cyclohydrolase): RANKS score 2.72
- RBMX2 (RNA binding motif protein X-linked 2): RANKS score 2.78
- IPMK (inositol polyphosphate multikinase): RANKS score 2.83
- GCN1 (GCN1 activator of EIF2AK4): RANKS score 2.86
- NDUFB9 (NADH:ubiquinone oxidoreductase subunit B9): RANKS score 2.86
- MCM7 (minichromosome maintenance complex component 7): RANKS score 2.88
- SLC19A1 (solute carrier family 19 member 1): RANKS score 2.96
- CEPT1 (choline/ethanolamine phosphotransferase 1): RANKS score 2.97
- CHKA (choline kinase alpha): RANKS score 2.98
- NDUFB10 (NADH:ubiquinone oxidoreductase subunit B10): RANKS score 2.98
- HSPA14 (heat shock protein family A (Hsp70) member 14): RANKS score 3.02
- SRM (spermidine synthase): RANKS score 3.03
- SLC25A51 (solute carrier family 25 member 51): RANKS score 3.03
- ACAD9 (acyl-CoA dehydrogenase family member 9): RANKS score 3.05
- NDUFS3 (NADH:ubiquinone oxidoreductase core subunit S3): RANKS score 3.07
- TIMM8A (translocase of inner mitochondrial membrane 8A): RANKS score 3.19
- PNPT1 (polyribonucleotide nucleotidyltransferase 1): RANKS score 3.21
- DNAJC24 (DnaJ heat shock protein family (Hsp40) member C24): RANKS score 3.27
- PFKP (phosphofructokinase, platelet): RANKS score 3.27
- ECSIT (ECSIT signaling integrator): RANKS score 3.29
- ARID4B (AT-rich interaction domain 4B): RANKS score 3.3
- SLC30A9 (solute carrier family 30 member 9): RANKS score 3.38
- ATIC (5-aminoimidazole-4-carboxamide ribonucleotide formyltransferase/IMP cyclohydrolase): RANKS score 3.41
- SLC2A1 (solute carrier family 2 member 1): RANKS score 3.41
- GTPBP3 (GTP binding protein 3, mitochondrial): RANKS score 3.44
- SFXN4 (sideroflexin 4): RANKS score 3.54
- GLRX5 (glutaredoxin 5): RANKS score 3.58
- XPNPEP3 (X-prolyl aminopeptidase 3): RANKS score 3.61
- CLPP (caseinolytic mitochondrial matrix peptidase proteolytic subunit): RANKS score 3.62
- YBEY (ybeY metalloendoribonuclease): RANKS score 3.71
- PREPL (prolyl endopeptidase like): RANKS score 3.97
- SLC25A32 (solute carrier family 25 member 32): RANKS score 3.97
- IPPK (inositol-pentakisphosphate 2-kinase): RANKS score 3.99
- PPP3R1 (protein phosphatase 3 regulatory subunit B, alpha): RANKS score 4
- ATP6AP2 (ATPase H+ transporting accessory protein 2): RANKS score 4.02
- ME2 (malic enzyme 2): RANKS score 4.1
- ARID2 (AT-rich interaction domain 2): RANKS score 4.11
- NUBPL (NUBP iron-sulfur cluster assembly factor, mitochondrial): RANKS score 4.15
- MTO1 (mitochondrial tRNA translation optimization 1): RANKS score 4.37
- FASTKD2 (FASTK mitochondrial RNA regulator 2): RANKS score 4.47
- NUP155 (nucleoporin 155): RANKS score 4.52
- NDUFAF3 (NADH:ubiquinone oxidoreductase complex assembly factor 3): RANKS score 4.55
- SHMT2 (serine hydroxymethyltransferase 2): RANKS score 5.46

Cells: NALM-6 (Pre-B Acute Lymphoblastic Leukemia Cell Line)
Setup: Drug Exposure, 20 Days, BIBR 1532 (BIBR1532) 20 µM
Phenotype: response to chemicals
